Organism: Homo sapiens
Source: Harmonizome dataset LINCS L1000 CMAP Signatures of Differentially Expressed Genes for Small Molecules
Set type: small molecule perturbation
Association: gene-small molecule associations by differential expression of gene following small molecule perturbation
Measurement: gene expression by L1000 assay

Increased expression (68):
1060P11.3, ACTG2, ADIRF, AQP3, ATMIN, BCL6, C6orf62, CALML5, CBR3, CD36, CD55, CDH1, CES1, CNN1, COL6A3, CRISPLD2, CRYAB, CXCL12, CXCL13, CXCL14, CXCL9, DEFB1, DST, EDNRB, EPCAM,
FLNA, FMO2, GULP1, H2AC6, IGKC, IGL, IRS2, ITPRID2, IVNS1ABP, KRT14, KRT15, KRT17, KRT18, LMNA, LUM, MAFB, MUC1, MYLK, NEBL, NPY1R, NREP, PDGFC, PICALM, POSTN, RGS4,
SCD, SCGB2A2, SCUBE2, SDC4, SFN, SLC27A2, SMPDL3A, SPARC, SRGN, SYNM, THBS1, TNC, TNFRSF11B, TRIM29, TXNIP, VCAN, VDAC1, ZW10

Decreased expression (36):
ALDH2 ASRGL1 BTG2 CA12 CAPRIN2 CCL20 CCND2 CD200 CD34 CDKN1A COPS7A DLK1 DSE GAL HLA-DQA1 HSPA12A HTRA1 JUNB MAPKAPK3 MSX1 MTSS1 NCAM1 NME5 NSG1 PCOLCE2
PLAC8 PLAGL1 PROM1 RHOB SCG5 SCGB2A1 SRSF7 TFPI2 TGFBI TOMM34 TRAF5

Set: BRD-K37720887_SB-525334_MCF7_24_h_0.04_um
